Organism: Homo sapiens
Source: Enrichr library LINCS L1000 Chem Pert
Set type: genes differentially expressed after treatment with a drug or compound
Resource: https://clue.io/

Up-regulated or higher (97):
- ANXA2P1 (annexin A2 pseudogene 1)
- CEBPE (CCAAT enhancer binding protein epsilon)
- ZNF10 (zinc finger protein 10)
- APEH (acylaminoacyl-peptide hydrolase)
- NRG1 (neuregulin 1)
- E2F8 (E2F transcription factor 8)
- MMP1 (matrix metallopeptidase 1)
- CYLD (CYLD lysine 63 deubiquitinase)
- CDH2 (cadherin 2)
- RPA2 (replication protein A2)
- AAK1 (AP2 associated kinase 1)
- APMAP (adipocyte plasma membrane associated protein)
- BBS7 (Bardet-Biedl syndrome 7)
- CCL18 (C-C motif chemokine ligand 18)
- CUL5 (cullin 5)
- EIF4E (eukaryotic translation initiation factor 4E)
- RALBP1 (ralA binding protein 1)
- ARFIP1 (ARF interacting protein 1)
- HDAC1 (histone deacetylase 1)
- CBLL1 (Cbl proto-oncogene like 1)
- ENPP1 (ectonucleotide pyrophosphatase/phosphodiesterase 1)
- DMTN (dematin actin binding protein)
- AMT (aminomethyltransferase)
- ATP9A (ATPase phospholipid transporting 9A)
- C1QB (complement C1q B chain)
- AHCYL2 (adenosylhomocysteinase like 2)
- NCKAP1 (NCK associated protein 1)
- DSTNP2 (DSTN pseudogene 2)
- ETF1 (eukaryotic translation termination factor 1)
- DNTTIP2 (deoxynucleotidyltransferase terminal interacting protein 2)
- ADH5 (alcohol dehydrogenase 5 (class III), chi polypeptide)
- RAB11FIP2 (RAB11 family interacting protein 2)
- H2BC4 (H2B clustered histone 4)
- EIF4B (eukaryotic translation initiation factor 4B)
- BATF (basic leucine zipper ATF-like transcription factor)
- CUL4B (cullin 4B)
- ICA1 (islet cell autoantigen 1)
- COPS8 (COP9 signalosome subunit 8)
- SLC27A3 (solute carrier family 27 member 3)
- EPAS1 (endothelial PAS domain protein 1)
- IFNA2 (interferon alpha 2)
- COL4A3 (collagen type IV alpha 3 chain)
- CDC14B (cell division cycle 14B)
- ARPC4 (actin related protein 2/3 complex subunit 4)
- ZSCAN2 (zinc finger and SCAN domain containing 2)
- DR1 (down-regulator of transcription 1)
- CIZ1 (CDKN1A interacting zinc finger protein 1)
- STX1A (syntaxin 1A)
- ASMTL (acetylserotonin O-methyltransferase like)
- C2CD5 (C2 calcium dependent domain containing 5)
- NRXN3 (neurexin 3)
- DHRS12 (dehydrogenase/reductase 12)
- BBIP1 (BBSome interacting protein 1)
- ALDH7A1 (aldehyde dehydrogenase 7 family member A1)
- HLA-DRA (major histocompatibility complex, class II, DR alpha)
- EPS8L1 (EPS8 signaling adaptor L1)
- TMEM161A (transmembrane protein 161A)
- AHCYL1 (adenosylhomocysteinase like 1)
- ESR1 (estrogen receptor 1)
- ASGR2 (asialoglycoprotein receptor 2)
- ASRGL1 (asparaginase and isoaspartyl peptidase 1)
- CTF1 (cardiotrophin 1)
- CCL25 (C-C motif chemokine ligand 25)
- ZNRF4 (zinc and ring finger 4)
- GNAI3 (G protein subunit alpha i3)
- CCT8 (chaperonin containing TCP1 subunit 8)
- URI1 (URI1 prefoldin like chaperone)
- ARHGAP28 (Rho GTPase activating protein 28)
- C6orf62 (chromosome 6 open reading frame 62)
- BAHCC1 (BAH domain and coiled-coil containing 1)
- DEPDC1 (DEP domain containing 1)
- CPNE6 (copine 6)
- HEY1 (hes related family bHLH transcription factor with YRPW motif 1)
- CHCHD7 (coiled-coil-helix-coiled-coil-helix domain containing 7)
- EDA (ectodysplasin A)
- WNT6 (Wnt family member 6)
- FOXJ3 (forkhead box J3)
- IL1R1 (interleukin 1 receptor type 1)
- EP400 (E1A binding protein p400)
- HCRTR2 (hypocretin receptor 2)
- IL16 (interleukin 16)
- CA12 (carbonic anhydrase 12)
- CLTA (clathrin light chain A)
- NOTCH1 (notch receptor 1)
- C1QA (complement C1q A chain)
- AMZ2 (archaelysin family metallopeptidase 2)
- HAAO (3-hydroxyanthranilate 3,4-dioxygenase)
- ANXA2P2 (annexin A2 pseudogene 2)
- BBLN (bublin coiled coil protein)
- TMEM164 (transmembrane protein 164)
- ADCY2 (adenylate cyclase 2)
- STUM (stum, mechanosensory transduction mediator homolog)
- CLEC4A (C-type lectin domain family 4 member A)
- C5 (complement C5)
- TMEM230 (transmembrane protein 230)
- ELL (elongation factor for RNA polymerase II)
- HSPH1 (heat shock protein family H (Hsp110) member 1)

Down-regulated or lower (74):
- BMP7 (bone morphogenetic protein 7)
- CASP3 (caspase 3)
- COG7 (component of oligomeric golgi complex 7)
- ATP8B2 (ATPase phospholipid transporting 8B2)
- GPAA1 (glycosylphosphatidylinositol anchor attachment 1)
- PKLR (pyruvate kinase L/R)
- TDRD3 (tudor domain containing 3)
- NMT1 (N-myristoyltransferase 1)
- GATA1 (GATA binding protein 1)
- SPINK2 (serine peptidase inhibitor Kazal type 2)
- SIKE1 (suppressor of IKBKE 1)
- FAT1 (FAT atypical cadherin 1)
- HAVCR1 (hepatitis A virus cellular receptor 1)
- CD8B (CD8 subunit beta)
- KLHL21 (kelch like family member 21)
- MPP3 (MAGUK p55 scaffold protein 3)
- EPHA4 (EPH receptor A4)
- ACTL6B (actin like 6B)
- NRIP3 (nuclear receptor interacting protein 3)
- CDC25B (cell division cycle 25B)
- CLEC1B (C-type lectin domain family 1 member B)
- GATA3 (GATA binding protein 3)
- DDR1 (discoidin domain receptor tyrosine kinase 1)
- EIF4E2 (eukaryotic translation initiation factor 4E family member 2)
- FFAR2 (free fatty acid receptor 2)
- LDB3 (LIM domain binding 3)
- ANKRA2 (ankyrin repeat family A member 2)
- RREB1 (ras responsive element binding protein 1)
- APPBP2 (amyloid beta precursor protein binding protein 2)
- ABCF1 (ATP binding cassette subfamily F member 1)
- LAMTOR5 (late endosomal/lysosomal adaptor, MAPK and MTOR activator 5)
- MCTP1 (multiple C2 and transmembrane domain containing 1)
- BABAM2 (BRISC and BRCA1 A complex member 2)
- IGSF9B (immunoglobulin superfamily member 9B)
- AMN (amnion associated transmembrane protein)
- KLHL20 (kelch like family member 20)
- PLXNA1 (plexin A1)
- LAX1 (lymphocyte transmembrane adaptor 1)
- COMMD8 (COMM domain containing 8)
- EED (embryonic ectoderm development)
- SLC3A2 (solute carrier family 3 member 2)
- CYLD (CYLD lysine 63 deubiquitinase)
- IPO9 (importin 9)
- IFNA14 (interferon alpha 14)
- RFPL2 (ret finger protein like 2)
- NUBP2 (NUBP iron-sulfur cluster assembly factor 2, cytosolic)
- MYO10 (myosin X)
- LDHC (lactate dehydrogenase C)
- GOLT1B (golgi transport 1B)
- LMX1B (LIM homeobox transcription factor 1 beta)
- SMYD3 (SET and MYND domain containing 3)
- RGS5 (regulator of G protein signaling 5)
- HSD17B12 (hydroxysteroid 17-beta dehydrogenase 12)
- SERPINB13 (serpin family B member 13)
- RFX1 (regulatory factor X1)
- ACTL7A (actin like 7A)
- EGFR (epidermal growth factor receptor)
- ITGA2B (integrin subunit alpha 2b)
- ASF1B (anti-silencing function 1B histone chaperone)
- PRUNE1 (prune exopolyphosphatase 1)
- ZNF669 (zinc finger protein 669)
- FASTKD5 (FASTK mitochondrial RNA regulator 5)
- APRT (adenine phosphoribosyltransferase)
- ALDOA (aldolase, fructose-bisphosphate A)
- RPL18 (ribosomal protein L18)
- SPRED2 (sprouty related EVH1 domain containing 2)
- PLSCR2 (phospholipid scramblase 2)
- FOXN2 (forkhead box N2)
- ALDH9A1 (aldehyde dehydrogenase 9 family member A1)
- IL12A (interleukin 12A)
- PPWD1 (peptidylprolyl isomerase domain and WD repeat containing 1)
- SSTR3 (somatostatin receptor 3)
- HDLBP (high density lipoprotein binding protein)
- NQO2 (N-ribosyldihydronicotinamide:quinone dehydrogenase 2)

Set: CPC006 A673 6H-BRD-K64642496-40.0
